# BRD-A59145032_-666_A375_6.0_h_10.0_um

Organism: Homo sapiens
Source: Harmonizome dataset LINCS L1000 CMAP Signatures of Differentially Expressed Genes for Small Molecules
Set type: small molecule perturbation
Association: gene-small molecule associations by differential expression of gene following small molecule perturbation
Measurement: gene expression by L1000 assay

Increased expression (123):
- 1060P11.3
- ADM (adrenomedullin)
- ARID4B (AT-rich interaction domain 4B)
- ATF3 (activating transcription factor 3)
- BAG3 (BAG cochaperone 3)
- BTG1 (BTG anti-proliferation factor 1)
- BTG2 (BTG anti-proliferation factor 2)
- CALML5 (calmodulin like 5)
- CCN1 (cellular communication network factor 1)
- CD163 (CD163 molecule)
- CD55 (CD55 molecule (Cromer blood group))
- CD69 (CD69 molecule)
- CDKN1A (cyclin dependent kinase inhibitor 1A)
- CEBPB (CCAAT enhancer binding protein beta)
- CHIC2 (cysteine rich hydrophobic domain 2)
- CLDN3 (claudin 3)
- CXCL8 (C-X-C motif chemokine ligand 8)
- DCN (decorin)
- DDIT3 (DNA damage inducible transcript 3)
- DDIT4 (DNA damage inducible transcript 4)
- DEPP1 (DEPP autophagy regulator 1)
- DKK4 (dickkopf Wnt signaling pathway inhibitor 4)
- DNAJB1 (DnaJ heat shock protein family (Hsp40) member B1)
- DNAJB2 (DnaJ heat shock protein family (Hsp40) member B2)
- DUSP1 (dual specificity phosphatase 1)
- EEF1A2 (eukaryotic translation elongation factor 1 alpha 2)
- EFNB2 (ephrin B2)
- EGR1 (early growth response 1)
- EGR3 (early growth response 3)
- ETS1 (ETS proto-oncogene 1, transcription factor)
- FCGR3B (Fc gamma receptor IIIb)
- FHL2 (four and a half LIM domains 2)
- FOSB (FosB proto-oncogene, AP-1 transcription factor subunit)
- FOSL2 (FOS like 2, AP-1 transcription factor subunit)
- FOXO3 (forkhead box O3)
- GADD45A (growth arrest and DNA damage inducible alpha)
- GADD45B (growth arrest and DNA damage inducible beta)
- GATA2 (GATA binding protein 2)
- GEM (GTP binding protein overexpressed in skeletal muscle)
- GPNMB (glycoprotein nmb)
- H2BC12 (H2B clustered histone 12)
- HBB (hemoglobin subunit beta)
- HERPUD1 (homocysteine inducible ER protein with ubiquitin like domain 1)
- HES1 (hes family bHLH transcription factor 1)
- HLA-E (major histocompatibility complex, class I, E)
- HMGCS1 (3-hydroxy-3-methylglutaryl-CoA synthase 1)
- HMOX1 (heme oxygenase 1)
- HSPA1A (heat shock protein family A (Hsp70) member 1A)
- HSPA2 (heat shock protein family A (Hsp70) member 2)
- HSPA4L (heat shock protein family A (Hsp70) member 4 like)
- HSPA6 (heat shock protein family A (Hsp70) member 6)
- HSPH1 (heat shock protein family H (Hsp110) member 1)
- ID2 (inhibitor of DNA binding 2)
- IER2 (immediate early response 2)
- IER5 (immediate early response 5)
- IFI27 (interferon alpha inducible protein 27)
- IGL (immunoglobulin lambda locus)
- IL18 (interleukin 18)
- IL1R2 (interleukin 1 receptor type 2)
- INSIG1 (insulin induced gene 1)
- JMJD6 (jumonji domain containing 6, arginine demethylase and lysine hydroxylase)
- JUN (Jun proto-oncogene, AP-1 transcription factor subunit)
- JUNB (JunB proto-oncogene, AP-1 transcription factor subunit)
- KCNK1 (potassium two pore domain channel subfamily K member 1)
- KLF2 (KLF transcription factor 2)
- KLF4 (KLF transcription factor 4)
- LDLR (low density lipoprotein receptor)
- MAFF (MAF bZIP transcription factor F)
- MAOA (monoamine oxidase A)
- MAP7 (microtubule associated protein 7)
- MBOAT7 (membrane bound acylglycerophosphatidylinositol O-acyltransferase MBOAT7)
- MCL1 (MCL1 apoptosis regulator, BCL2 family member)
- ME1 (malic enzyme 1)
- MEG3 (maternally expressed 3)
- MMP1 (matrix metallopeptidase 1)
- MMP11 (matrix metallopeptidase 11)
- MSX1 (msh homeobox 1)
- MYC (MYC proto-oncogene, bHLH transcription factor)
- MYO6 (myosin VI)
- NAMPT (nicotinamide phosphoribosyltransferase)
- NEFL (neurofilament light chain)
- NFIL3 (nuclear factor, interleukin 3 regulated)
- NR4A1 (nuclear receptor subfamily 4 group A member 1)
- NRCAM (neuronal cell adhesion molecule)
- NRGN (neurogranin)
- NUPR1 (nuclear protein 1, transcriptional regulator)
- ODC1 (ornithine decarboxylase 1)
- P4HA2 (prolyl 4-hydroxylase subunit alpha 2)
- PDGFA (platelet derived growth factor subunit A)
- PDLIM5 (PDZ and LIM domain 5)
- PLA2G2A (phospholipase A2 group IIA)
- PMAIP1 (phorbol-12-myristate-13-acetate-induced protein 1)
- PPP1R15A (protein phosphatase 1 regulatory subunit 15A)
- PRG2 (proteoglycan 2, pro eosinophil major basic protein)
- RGS1 (regulator of G protein signaling 1)
- RGS16 (regulator of G protein signaling 16)
- RHOB (ras homolog family member B)
- RNMT (RNA guanine-7 methyltransferase)
- RUBCNL (rubicon like autophagy enhancer)
- S100P (S100 calcium binding protein P)
- SAT1 (spermidine/spermine N1-acetyltransferase 1)
- SERPINB2 (serpin family B member 2)
- SERPING1 (serpin family G member 1)
- SERPINH1 (serpin family H member 1)
- SFN (stratifin)
- SLC2A3 (solute carrier family 2 member 3)
- SOCS3 (suppressor of cytokine signaling 3)
- SOD2 (superoxide dismutase 2)
- SPON2 (spondin 2)
- SQLE (squalene epoxidase)
- SQSTM1 (sequestosome 1)
- TDO2 (tryptophan 2,3-dioxygenase)
- TMEM158 (transmembrane protein 158)
- TPSAB1 (tryptase alpha/beta 1)
- TRIB1 (tribbles pseudokinase 1)
- TRIB3 (tribbles pseudokinase 3)
- TXNL4B (thioredoxin like 4B)
- UGDH (UDP-glucose 6-dehydrogenase)
- XBP1 (X-box binding protein 1)
- ZBTB20 (zinc finger and BTB domain containing 20)
- ZFP36 (ZFP36 zinc finger CCCH-type)
- ZFP36L1 (ZFP36 like 1 zinc finger CCCH-type)
- ZFP36L2 (ZFP36 like 2 zinc finger CCCH-type)

Decreased expression (54):
- ACSF2 (acyl-CoA synthetase family member 2)
- ADD3 (adducin 3)
- AKR1C3 (aldo-keto reductase family 1 member C3)
- ALDH1A3 (aldehyde dehydrogenase 1 family member A3)
- AURKA (aurora kinase A)
- BHLHE41 (basic helix-loop-helix family member e41)
- C3 (complement C3)
- CALD1 (caldesmon 1)
- CAV1 (caveolin 1)
- CCNA2 (cyclin A2)
- CCNB1 (cyclin B1)
- CCND1 (cyclin D1)
- CCNF (cyclin F)
- CD24 (CD24 molecule)
- CYP4B1 (cytochrome P450 family 4 subfamily B member 1)
- DDHD2 (DDHD domain containing 2)
- DDX17 (DEAD-box helicase 17)
- DHRS3 (dehydrogenase/reductase 3)
- ERBB3 (erb-b2 receptor tyrosine kinase 3)
- EREG (epiregulin)
- FGFR3 (fibroblast growth factor receptor 3)
- FLNB (filamin B)
- GINS1 (GINS complex subunit 1)
- GSTP1 (glutathione S-transferase pi 1)
- H4C3 (H4 clustered histone 3)
- IPO5 (importin 5)
- KRT7 (keratin 7)
- LGALS3BP (galectin 3 binding protein)
- LRRN3 (leucine rich repeat neuronal 3)
- LY75 (lymphocyte antigen 75)
- MYH10 (myosin heavy chain 10)
- NDN (necdin, MAGE family member)
- NQO1 (NAD(P)H quinone dehydrogenase 1)
- NR2F6 (nuclear receptor subfamily 2 group F member 6)
- OAT (ornithine aminotransferase)
- PCNA (proliferating cell nuclear antigen)
- PEG10 (paternally expressed 10)
- PRPF4 (pre-mRNA splicing tri-snRNP complex factor PRPF4)
- PTGES (prostaglandin E synthase)
- RBP1 (retinol binding protein 1)
- ROBO1 (roundabout guidance receptor 1)
- RPS11 (ribosomal protein S11)
- RSRP1 (arginine and serine rich protein 1)
- SCGB2A1 (secretoglobin family 2A member 1)
- SCNN1A (sodium channel epithelial 1 subunit alpha)
- SEPHS1 (selenophosphate synthetase 1)
- SERPINA5 (serpin family A member 5)
- SMARCA1 (SNF2 related chromatin remodeling ATPase 1)
- SRC (SRC proto-oncogene, non-receptor tyrosine kinase)
- TNC (tenascin C)
- TOP2A (DNA topoisomerase II alpha)
- TUBB6 (tubulin beta 6 class V)
- UXS1 (UDP-glucuronate decarboxylase 1)
- WWTR1 (WW domain containing transcription regulator 1)
